Organism: Mus musculus
Source: Enrichr library RummaGEO DrugPerturbations 2025
Set type: genes differentially expressed after treatment with a drug or compound
Resource: https://rummageo.com/

Up-regulated or higher (23):
CCL21 Cd248 Decr2 G0s2 Gid4 Kbtbd13 Kcnk1 Rbp2 Lep Mbl2 Noxa1 Nup62cl Otof Paqr7 Plcb1 Ptdss1 Rnf212b Steap3 Tnfrsf13c Tprn Ube2d1 Usp43 Wscd1

Down-regulated or lower (26):
Ahctf1, Bdp1, Best2, Cblb, Ccdc9, Cyth2, Dusp1, Fosl2, Hgs, Hipk3, Ift57, Mcl1, Pcdh10, Ppp1r15a, Qrich2, Resf1, Rlf, Sae1, Sik1, Slc10a2, Sycp1, Tespa1, Usp7, Utp4, Zpbp2,
Zscan25

Set: GSE181749 3 V 1 CISPLATIN MOUSE
Study: GSE181749
